# CPC013 A549 24H-s1362-10.0

Organism: Homo sapiens
Source: Enrichr library LINCS L1000 Chem Pert
Set type: genes differentially expressed after treatment with a drug or compound
Resource: https://clue.io/

Up-regulated or higher (32):
HMX1 HMOX1 ASPN HUS1 ALOX5AP ENTPD4 DIMT1 IGFBP6 PDE4DIP ASB4 TG OGT PRPF18 ALX3 OLFML2B PKLR SH3BP5 PTMA NUDT21 IDS ADAM12 GULP1 FPGS NRXN2 IFNA2
HTR5A ZRSR2 ZNHIT1 AGPAT1 IFT81 ZNF93 NOP14-AS1

Down-regulated or lower (67):
ABCG1, ABHD2, ADAT1, ADGRB3, ALDH6A1, ATF4, ATP2A3, ATP5MJ, AURKA, BCAT1, CACNA1I, CALM1, CCDC144A, CCDC15, CCL5, CD47, CD7, CDC14B, CES3, CHIC2, CHL1, CORO1A, CYP1A1, DIAPH2-AS1, DNAH17,
DNAH3, DUSP3, E2F4, EHMT1, EPHB2, EPS8L2, FAM120A, FEZ2, FMO2, GAR1, GBA3, H2BC8, HEATR1, HLA-DQB1, HNRNPH2, IPPK, IQGAP1, JMJD7, KLHL27, LAMA3, MELK, MISP, MYL9, NPR2, NR2C2,
NR2E1, PGM1, PLA2G2E, PLS1, PRB1, PRKCI, PRR5, PSORS1C2, RNMT, SNHG20, TLCD3A, TMEM109, TRAPPC14, UBE2L6, YME1L1, ZNF586, ZSWIM1
